Experiment: linc1635 experiment 184
Species: Mus musculus
Database: LncRNA2Target, expression changes after lncRNA knockdown or overexpression

Genes that go up (8):
Cpne7, Dennd6b, Clcn6, Fam81a, Katnal2, Foxa3, Tmie, Sv2a
